# KU-C103672

Organism: Homo sapiens
Source: Enrichr library LINCS L1000 Chem Pert Consensus Sigs
Set type: genes differentially expressed after treatment with a drug or compound
Resource: https://maayanlab.cloud/sigcom-lincs/#/Download

Up-regulated or higher (243):
ABT1, ACKR3, ACOX2, ADA, ADCY9, ADGRG6, ADH1B, ADH1C, ADORA2B, ALB, ALDH1A2, ALDOB, AMPD2, ANKRD46, ANP32A, ANPEP, APBB2, APOA2, APOB, APOM, AQP1, ARHGAP32, ARID1A, ARNT2, ASAP2,
ATF5, ATG5, BCHE, BCL7A, BLNK, C2CD2, CA12, CA2, CALM3, CCL2, CCP110, CD164, CD1E, CD200, CD40, CD74, CD79A, CDC42, CFD, CIAO3, CLCA1, CLCA4, CLIC1, COL4A5, COL6A2,
CORO1C, CRABP2, CRKL, CST6, CSTA, CTNNB1, CUX1, DCK, DCP1A, DCPH1, DDX3X, DEFA5, DEFA6, DMD, DMXL2, DSP, DUSP9, DYNLT1, EDN3, EIF2S3, EIF4G1, EIF5A, ELF1, EMX2, ERGIC2,
ESPL1, ESR1, ETNK1, FABP1, FABP6, FCGBP, FEZ2, FGFR2, FGFR3, FHL1, FMOD, FOXG1, FXYD3, GABRP, GALNT12, GBA3, GLUL, GNAS, GRAMD1C, GSTA1, GYPC, HBB, HIC2, HLA-DQA1, HMG20B,
HMGN1, HOXC10, HOXC6, HS2ST1, HS3ST1, HSD11B2, HSPA4, ID1, ID3, IDH2, IGFBP2, IGFBP6, ITM2C, KCNJ15, KCNMB1, KCNN4, KDM6A, KRT13, KRT15, KRT18, KRT19, LGALS2, LMOD1, LPAR6, LPP,
LRRFIP1, LTBP1, MAGEA1, MAGEA12, MAGEA3, MAGEA6, MARCO, MICALL1, MKNK2, MREG, MT1G, MT1H, MT1HL1, MT2A, MTPAP, MUC2, MX2, MXI1, MZB1, NOP10, NPEPL1, NPIPB3, NR2F6, NT5DC2, NT5E,
OLFM4, PAX5, PCBP1, PCBP2, PCK1, PCOLCE2, PCP4, PHC1, PITX1, PLAC8, PLCB1, PLEKHA1, PLIN3, POSTN, POU2AF1, PPL, PRAME, PROM1, PROSER1, PRSS12, PRSS8, PUDP, PWP1, PXMP2, RAB11FIP2,
RAB25, RAD23A, RBM26, REG1A, REG1B, REG3A, REV3L, RFC5, RFWD3, RGCC, RIPK4, RNF128, RNF130, ROBO1, RPP38, RREB1, RRM2, RRS1, RTN1, S100A14, S100A8, SALL1, SDC2, SDF2L1, SEC62,
SELENBP1, SELENOT, SERPINA1, SERTAD2, SF3A2, SFRP1, SI, SIAH2, SINHCAF, SLC2A3, SLC39A8, SLC3A1, SLC5A6, SMAGP, SMARCD2, SMC1A, SORBS2, SPEN, SPINT2, SSBP3, ST14, STK26, SULT1A1, TBC1D1, TENT5C,
TFDP2, TFF1, TMEM45A, TMPO, TNFRSF11B, TOP1, TRAF3IP2, TSPAN1, TSPAN7, UBXN7, UGT2B17, UMOD, USP3, VDR, ZFP36L2, ZG16, ZNF107, ZNF586

Down-regulated or lower (248):
ABCC4 ACAT1 ACOT9 ACTN2 AK1 ALCAM ALDH7A1 ALOX5AP ANKRD10 ANOS1 ANXA2 ANXA3 ANXA5 AP1S2 APOD AREG ARMCX2 ATP8A1 BASP1 BEX3 BHLHE41 BIN1 BNC2 C1R C7
CADM1 CAPN2 CAST CAV2 CAVIN1 CCNA1 CCNG1 CD55 CDH11 CDH17 CDK4 CEMIP2 CETN3 CFH CHAC1 CHCHD3 CHMP4A CHODL CKM CKMT2 CLCN4 CLGN COL11A1 COL5A1 COMP
CP CRISP3 CRISPLD2 CX3CR1 CYBB DAB2 DACT1 DCN DDR2 DDX3Y DEPP1 DHCR24 DKK2 DLD DNAJB1 DNAJC12 DOK5 DPYSL2 DPYSL3 DYNC1LI2 EDNRA EFNB2 EGR1 EGR2 EGR3
EIF1AY ELOVL5 ENPP1 ERG EXOC1 FBN1 FIS1 FLRT2 FUT8 G0S2 G3BP1 GAS1 GFPT2 GMPR GPRC5B GSAP GYG2 HMGCS1 HMOX1 HNMT HOPX HOXD1 HSPA1A HSPA6 HSPA8
IFI27 IGF1 IGFBP4 IL11 IL32 IMPDH2 INHBB IRS2 JAK1 KDM5D KIF14 KIF1B KIF21B KIFAP3 KLHL21 KLK10 LAPTM4B LCN2 LGALS3 LHFPL6 LIF LPL LRIG1 LRRC15 LRRC17
LRRN3 LXN LYPD1 LYPLA1 MAP7 MARCKS MBP MMP10 MORC4 MXRA7 MYBPC1 MYO1F NAMPT NAV3 NEFH NID2 NNMT NOTCH2NLA NPC1 NPC2 NPY NR4A1 NRCAM NRIP1 NXF3
OPN3 P4HTM PAN2 PCDH17 PDE4DIP PDZD2 PEG10 PEX10 PLA1A PLAAT3 PLAT PLD3 PLS3 PLXDC1 PLXNC1 PON2 PPA1 PRDX4 PTN QDPR RAB40B RAP2A RARRES2 RBM3 REC8
RERE REXO2 RGL1 RHOBTB3 RPS27L RPS4Y1 RRAGC RTL8C S100A10 S100A11 S100A2 S100A6 SAT1 SCD SCG5 SCYL3 SELPLG SEMA3C SERPINE2 SFRP4 SLC7A11 SLF2 SMCO4 SMPD1 SNX7
SOX9 SPAG16 SPATA20 SPATS2L SPIN1 SPINK1 SPINK2 SRPX SRPX2 STEAP1 SUCO SUPV3L1 SYNJ2 TAX1BP3 TBC1D16 TENM3 TENM4 TEX264 TGFB3 THBS4 TJP2 TLR4 TM4SF1 TM9SF3 TMEM176B
TMEM260 TNNI1 TOX3 TRIM68 TRIO TRIP6 TSPAN31 TSPAN8 TSPO TST TUT7 UBE3C UCHL1 UQCRB USP9Y VASH1 VCAM1 VWA5A WASHC3 WT1 XYLT1 ZBTB38 ZCCHC24
